furosemide-1580
Homo sapiens, Harmonizome dataset CMAP Signatures of Differentially Expressed Genes for Small Molecules

Set type: small molecule perturbation
Association: gene-small molecule associations by differential expression of gene following small molecule perturbation
Measurement: gene expression by microarray

Increased expression (98):
- RIOK3 (RIO kinase 3)
- POMT1 (protein O-mannosyltransferase 1)
- SLC39A1 (solute carrier family 39 member 1)
- DNAJB9 (DnaJ heat shock protein family (Hsp40) member B9)
- ERG28 (ergosterol biosynthesis 28 homolog)
- DOCK10 (dedicator of cytokinesis 10)
- SLC2A5 (solute carrier family 2 member 5)
- CD300A (CD300a molecule)
- BLTP1 (bridge-like lipid transfer protein family member 1)
- PDK1 (pyruvate dehydrogenase kinase 1)
- STXBP3 (syntaxin binding protein 3)
- IFI44 (interferon induced protein 44)
- CLASRP (CLK4 associating serine/arginine rich protein)
- EXOC5 (exocyst complex component 5)
- NR4A2 (nuclear receptor subfamily 4 group A member 2)
- TINF2 (TERF1 interacting nuclear factor 2)
- ETV5 (ETS variant transcription factor 5)
- BCL2A1 (BCL2 related protein A1)
- PCSK7 (proprotein convertase subtilisin/kexin type 7)
- PSIP1 (PC4 and SRSF1 interacting protein 1)
- TMEM45A (transmembrane protein 45A)
- SLC25A36 (solute carrier family 25 member 36)
- SPN (sialophorin)
- GADD45A (growth arrest and DNA damage inducible alpha)
- PTPN12 (protein tyrosine phosphatase non-receptor type 12)
- ACOT11 (acyl-CoA thioesterase 11)
- CCNT1 (cyclin T1)
- IFI16 (interferon gamma inducible protein 16)
- NSD3 (nuclear receptor binding SET domain protein 3)
- LRP12 (LDL receptor related protein 12)
- FAM13A (family with sequence similarity 13 member A)
- GPR27 (G protein-coupled receptor 27)
- AIM2 (absent in melanoma 2)
- KRI1 (KRI1 homolog)
- HSPA6 (heat shock protein family A (Hsp70) member 6)
- IFI6 (interferon alpha inducible protein 6)
- SMAD3 (SMAD family member 3)
- KIFC1 (kinesin family member C1)
- SAT1 (spermidine/spermine N1-acetyltransferase 1)
- POLD4 (DNA polymerase delta 4, accessory subunit)
- MAP4K3 (mitogen-activated protein kinase kinase kinase kinase 3)
- LINC00339 (long independently transcribed non-coding RNA 339)
- CD69 (CD69 molecule)
- CBLL1 (Cbl proto-oncogene like 1)
- FAM149B1 (family with sequence similarity 149 member B1)
- GPR183 (G protein-coupled receptor 183)
- ZNF280D (zinc finger protein 280D)
- MXD4 (MAX dimerization protein 4)
- ITPR1 (inositol 1,4,5-trisphosphate receptor type 1)
- ZMYM2 (zinc finger MYM-type containing 2)
- DEAF1 (DEAF1 transcription factor)
- TRIM9 (tripartite motif containing 9)
- EPB41L2 (erythrocyte membrane protein band 4.1 like 2)
- NOD1 (nucleotide binding oligomerization domain containing 1)
- RAD17 (RAD17 checkpoint clamp loader component)
- OGA (O-GlcNAcase)
- GMEB1 (glucocorticoid modulatory element binding protein 1)
- PAK2 (p21 (RAC1) activated kinase 2)
- INSIG2 (insulin induced gene 2)
- IDS (iduronate 2-sulfatase)
- DPY19L4 (dpy-19 like 4)
- CDK5 (cyclin dependent kinase 5)
- CTBS (chitobiase)
- TANK (TRAF family member associated NFKB activator)
- KLF9 (KLF transcription factor 9)
- PLIN3 (perilipin 3)
- KIZ (kizuna centrosomal protein)
- HNRNPC (heterogeneous nuclear ribonucleoprotein C)
- LOC202181
- NT5E (5'-nucleotidase ecto)
- WWP1 (WW domain containing E3 ubiquitin protein ligase 1)
- PTGS2 (prostaglandin-endoperoxide synthase 2)
- DUSP10 (dual specificity phosphatase 10)
- ACSL4 (acyl-CoA synthetase long chain family member 4)
- C17orf75 (chromosome 17 open reading frame 75)
- SLC35A3 (solute carrier family 35 member A3)
- RGS1 (regulator of G protein signaling 1)
- HAUS5 (HAUS augmin like complex subunit 5)
- N4BP1 (NEDD4 binding protein 1)
- C1QTNF3 (C1q and TNF related 3)
- DNAJB14 (DnaJ heat shock protein family (Hsp40) member B14)
- CYLD (CYLD lysine 63 deubiquitinase)
- SEC23IP (SEC23 interacting protein)
- DCAF8 (DDB1 and CUL4 associated factor 8)
- SLC16A7 (solute carrier family 16 member 7)
- DDX17 (DEAD-box helicase 17)
- CCL20 (C-C motif chemokine ligand 20)
- BNIP3L (BCL2 interacting protein 3 like)
- CHRNB2 (cholinergic receptor nicotinic beta 2 subunit)
- MDC1 (mediator of DNA damage checkpoint 1)
- BATF (basic leucine zipper ATF-like transcription factor)
- RFK (riboflavin kinase)
- CR1 (complement C3b/C4b receptor 1 (Knops blood group))
- RNF13 (ring finger protein 13)
- KCNN1 (potassium calcium-activated channel subfamily N member 1)
- SAMD9 (sterile alpha motif domain containing 9)
- CXCL8 (C-X-C motif chemokine ligand 8)
- DUSP2 (dual specificity phosphatase 2)

Decreased expression (99):
- CZIB (CXXC motif containing zinc binding protein)
- TUBA4B (tubulin alpha 4b)
- CNTNAP1 (contactin associated protein 1)
- SHPK (sedoheptulokinase)
- PMM2 (phosphomannomutase 2)
- FAM50B (family with sequence similarity 50 member B)
- PODNL1 (podocan like 1)
- MUL1 (mitochondrial E3 ubiquitin protein ligase 1)
- RIC8A (RIC8 guanine nucleotide exchange factor A)
- PMM1 (phosphomannomutase 1)
- C6orf47 (chromosome 6 open reading frame 47)
- SEMA4D (semaphorin 4D)
- CHRNA6 (cholinergic receptor nicotinic alpha 6 subunit)
- CHST2 (carbohydrate sulfotransferase 2)
- NSD1 (nuclear receptor binding SET domain protein 1)
- FAAP100 (FA core complex associated protein 100)
- CER1 (cerberus 1, DAN family BMP antagonist)
- PAFAH1B3 (platelet activating factor acetylhydrolase 1b catalytic subunit 3)
- C1QTNF1 (C1q and TNF related 1)
- DECR2 (2,4-dienoyl-CoA reductase 2)
- IGKV1D-13 (immunoglobulin kappa variable 1D-13)
- ZNF282 (zinc finger protein 282)
- ASH1L (ASH1 like histone lysine methyltransferase)
- CDCA8 (cell division cycle associated 8)
- ZW10 (zw10 kinetochore protein)
- PGPEP1 (pyroglutamyl-peptidase I)
- GRPR (gastrin releasing peptide receptor)
- CEP85 (centrosomal protein 85)
- DNAJC3 (DnaJ heat shock protein family (Hsp40) member C3)
- GORASP1 (golgi reassembly stacking protein 1)
- MRGBP (MRG domain binding protein)
- TAF1A (TATA-box binding protein associated factor, RNA polymerase I subunit A)
- NAT9 (N-acetyltransferase 9)
- POP1 (POP1 ribonuclease P/MRP subunit)
- ZNF629 (zinc finger protein 629)
- TSPYL4 (TSPY like 4)
- BAHCC1 (BAH domain and coiled-coil containing 1)
- P2RX1 (purinergic receptor P2X 1)
- SATB1 (SATB homeobox 1)
- DAZAP1 (DAZ associated protein 1)
- ERCC2 (ERCC excision repair 2, TFIIH core complex helicase subunit)
- SYT13 (synaptotagmin 13)
- IKZF5 (IKAROS family zinc finger 5)
- TMEM208 (transmembrane protein 208)
- ROGDI (rogdi atypical leucine zipper)
- CHMP1A (charged multivesicular body protein 1A)
- CPA2 (carboxypeptidase A2)
- SPON2 (spondin 2)
- RPS6KB2 (ribosomal protein S6 kinase B2)
- PIK3C2B (phosphatidylinositol-4-phosphate 3-kinase catalytic subunit type 2 beta)
- FASTKD5 (FASTK mitochondrial RNA regulator 5)
- ADTRP (androgen dependent TFPI regulating protein)
- PARPBP (PARP1 binding protein)
- ZBTB24 (zinc finger and BTB domain containing 24)
- MPP3 (MAGUK p55 scaffold protein 3)
- RARS1 (arginyl-tRNA synthetase 1)
- ACOT9 (acyl-CoA thioesterase 9)
- DMBT1 (deleted in malignant brain tumors 1)
- CCDC6 (coiled-coil domain containing 6)
- CDK2AP2 (cyclin dependent kinase 2 associated protein 2)
- TERT (telomerase reverse transcriptase)
- DDX54 (DEAD-box helicase 54)
- ZNF768 (zinc finger protein 768)
- SREBF1 (sterol regulatory element binding transcription factor 1)
- GRM6 (glutamate metabotropic receptor 6)
- OSTF1 (osteoclast stimulating factor 1)
- LOC642236
- STIMATE (STIM activating enhancer)
- COMMD9 (COMM domain containing 9)
- USP5 (ubiquitin specific peptidase 5)
- FANCC (FA complementation group C)
- TMEM177 (transmembrane protein 177)
- CTSL (cathepsin L)
- WDR19 (WD repeat domain 19)
- SERTAD3 (SERTA domain containing 3)
- WDR82 (WD repeat domain 82)
- RPAP1 (RNA polymerase II associated protein 1)
- URM1 (ubiquitin related modifier 1)
- MAGT1 (magnesium transporter 1)
- CARD9 (caspase recruitment domain family member 9)
- NAGPA (N-acetylglucosamine-1-phosphodiester alpha-N-acetylglucosaminidase)
- AMT (aminomethyltransferase)
- GTF2E2 (general transcription factor IIE subunit 2)
- NUDT9 (nudix hydrolase 9)
- BTNL3 (butyrophilin like 3)
- PTGES2 (prostaglandin E synthase 2)
- SSNA1 (SS nuclear autoantigen 1)
- SAMHD1 (SAM and HD domain containing deoxynucleoside triphosphate triphosphohydrolase 1)
- POLDIP2 (DNA polymerase delta interacting protein 2)
- PHLDA3 (pleckstrin homology like domain family A member 3)
- MAPK10 (mitogen-activated protein kinase 10)
- POM121 (POM121 transmembrane nucleoporin)
- ACIN1 (apoptotic chromatin condensation inducer 1)
- TUBA3C (tubulin alpha 3c)
- ADORA3 (adenosine A3 receptor)
- STRA13
- SLC28A3 (solute carrier family 28 member 3)
- MUTYH (mutY DNA glycosylase)
- UBIAD1 (UbiA prenyltransferase domain containing 1)
